ethanol rattus norvegicus gpl85 gse1997 chdir
Rattus norvegicus, Enrichr library Drug Perturbations from GEO 2014

Study: GSE1997
Set type: genes differentially expressed after treatment with a drug or compound
Resource: http://www.ncbi.nlm.nih.gov/geo/

Up-regulated or higher (172):
Ndufb8, Psmd4, Prickle2, Scg5, Msmo1, Rps5, Psmb6, Ywhaq, Ywhah, Vps29, Klc1, Ndrg4, Nme2, Mrfap1, Sparcl1, Higd2a, Stmn4, Mdh1, Ppp2r2a, Rps3a, Snrpn, Mgst3, Slc25a5, Hspe1, Impa1,
Trim32, Calm2, Spock2, Rab11fip3, Uchl1, Rps4x, Mtch2, Naca, Usf1, Aldoa, Hsp90ab1, Dnpep, Map2k2, Nedd8, Rps7, Tagln3, Cd81, Gabarap, Rpl23, Hnrnpk, LOC100363434, Uqcr11, Fez1, Dynlt1, Rpl3,
Rpl37, Calm1, Pgam1, Psmb5, Copz1, Hbb-b1, Slc25a4, mt-Nd1, Mapt, Tst, Dnajc5, Cck, Rps13, Ywhaz, Pygb, Rpl27, Ppp2ca, Selenow, Hnrnpc, Pfkm, Atp5f1e, Cdo1, Ldha, Myl6b, Dynlrb1,
Pja2, Rps11, Add1, Prkar1b, Rps8, Mt3, Vps4a, Cox8a, Hnrnpa1, LOC100359613, Rpl8, Gda, Hpca, Rpl29, Tspan3, Dtd1, Ndufv2, Rps6, Cadps, Glud1, Cox7a2, Rpl35, Atp6v1a, Fth1, Rpl30,
Rpl11, Stx1a, Cxcl14, Ybx1, Rps26, Acot7, Rpl26, Eno1, Tpi1, Rps16, Ndufv3, Psmb1, Psma7, Rpl36, Atp5f1c, Gng10, Eif3b, Psma6, Nfix, Rps27a, Pea15, Ndufc2, Ndufs5, Gabbr2, Rpl9,
Rps25, Gnai2, Nefl, Rps21, Aimp2, Phb2, Tmsb10, Psmb4, Stx1b, Nell2, Taldo1, Rps15a, Tmed2, Chrm3, Dcakd, Dynll1, Pgk1, Atp6v1d, Snca, Nrgn, Vcp, Nsg1, Stxbp1, Cox5b, Basp1,
Pcp4, Slc1a3, Bsg, Bax, Thy1, Atp5if1, Foxg1, Capns1, Gnb2, Lrrc59, Atp5po, Tpm3, Bex3, Rpl31, Fabp5, Camk2b, Olfm1, Gnas, Mif, Atp2a2, Snrnp70, Atp1b1
